Organism: Homo sapiens
Source: Enrichr library LINCS L1000 Chem Pert
Set type: genes differentially expressed after treatment with a drug or compound
Resource: https://clue.io/

Up-regulated or higher (16):
ADH5, ASRGL1, ATP9A, C2CD5, COCH, EHD2, MAPKBP1, NRTN, PLCB3, POU3F2, PPFIBP2, SOX11, TCF12, TRIM13, XK, ZXDB

Down-regulated or lower (7):
ARHGAP35, SH3BP5, CHI3L1, ARHGAP33, DHRS9, NPM1, EN1

Gene set: CPC014 HT29 6H-s1035-10.0
